# PPRC1 Depletion human GSE14428 sample 2864

Organism: Homo sapiens
Source: Enrichr library Gene Perturbations from GEO
Set type: genes differentially expressed after knockdown, knockout, mutation or overexpression of the named gene
Resource: http://www.ncbi.nlm.nih.gov/geo/

Up-regulated or higher (234):
A2M, AAMDC, ACKR3, ADAMTS8, ADISSP, AFMID, AGPAT5, AHNAK, AK1, AKR1C3, AP1S2, ARHGAP19, ARHGEF10, ARL5B, ARMCX5, ASS1, ATAD1, ATP5PO, AVPI1, BACE2, BRD3, BRPF3, BTAF1, BYSL, C12orf57,
C6orf15, CAV1, CCDC167, CCDC62, CCND1, CCSER2, CD2AP, CDC123, CDC5L, CFAP300, CHAF1B, CHD5, CITED2, CLNS1A, CMKLR2, CNOT7, COL3A1, CRABP2, CRIP2, CRK, CTH, CTSL, CUTC, CXCL8, CYP26B1,
CYP2S1, CYP4F11, DCBLD1, DDIT4, DDR2, DHCR7, DKFZP564C152, DNAJA4, DYNLT2B, DYNLT3, DYSF, EDIL3, EFR3A, ENG, EPYC, ERICH1, ERRFI1, F2RL2, FAM107B, FAM168A, FAM171A1, FCHSD2, FDFT1, FHL1, FKBP1A,
FKBP5, FRAT2, FST, FZD9, G6PD, GABARAPL1, GABRG2, GAGE12J, GAGE2B, GAGE6, GEMIN4, GJA1, GLO1, GLOD4, GMCL1, GPC5, HACD1, HAPLN1, HKDC1, HSPB3, IFNAR1, IMPA1, INPPL1, INTS10, ITPA,
JAM3, KCTD20, L3HYPDH, LAMC3, LAMTOR1, LFNG, LHPP, LIPA, LMCD1, LONRF1, LOX, LUM, MAF, MAP1S, MAP3K7CL, MFAP5, MGME1, MINPP1, MLLT11, MMS19, MORC3, MXD4, MYOF, NAALAD2, NADSYN1,
NAP1L3, NCBP2, NCOA7, NECAP2, NEIL2, NLRP2, NOC3L, NOP56, NSMF, NTM, NUPR1, OPLAH, OPTN, OXR1, P4HA1, PAGE2, PCDHB13, PCM1, PDE6B, PDGFRL, PID1, PLAC8, PLEKHA1, PLEKHA7, PMFBP1,
PMPCA, PNO1, PPME1, PPP1R2, PPP1R3C, PPP3CB, PRICKLE4, PROS1, PRPF18, PRTFDC1, QSOX2, RAB40B, RAB6A, RABL6, RCN3, RELCH, RIMS2, RIN2, RIPOR2, RPL13A, RPL23A, RPL37A, RPL7A, RTL3, S100A4,
SAYSD1, SCD, SELENOM, SERPINB7, SERPINH1, SESN3, SH2B3, SIL1, SLC17A5, SLC1A3, SLC1A5, SLC29A2, SLC44A2, SLC7A11, SMG5, SNAI2, SNORD15B, SNORD16, SNX5, SPANXA2, SPANXC, SPANXD, SREBF2, SRF, SRPK1,
SRPX2, SRXN1, ST6GALNAC4, ST6GALNAC6, STMN3, SURF4, TBC1D22B, TBC1D23, TBC1D4, TEAD2, TFPI, TIMM22, TM9SF3, TMEM168, TNFRSF21, TSC22D2, TXNRD1, UVRAG, VPS26C, VPS4B, VPS51, WIPI1, YWHAE, ZC3H12B, ZFP82,
ZNF277, ZNF480, ZNF485, ZNF562, ZNF680, ZNF69, ZNF83, ZNF91, ZRANB1

Down-regulated or lower (366):
ITGAE, CA2, DNAL4, SYTL3, SNRNP25, MISP, INPP5D, H4C1, RRM2, IGFBP6, LPXN, PBK, UBE2M, ZSCAN21, PMPCB, PIMREG, LAMTOR4, H2BC12, PADI4, PHLDB2, H1-2, H2AC6, PARP10, ZFP30, ZBED2,
H3C10, AURKB, SEPTIN3, FAM133B, SH3BGRL3, ANGPTL2, AEBP1, DNAJC17, ESM1, H3C11, RANGRF, TBC1D2, RNMT, ZPBP, IGFBP7, SRGAP2, ITPR3, SLC12A9, GLMP, HMBOX1, FBN2, FSCN1, MYL6B, RAB38, SOX13,
TNFRSF14, LRRN4, ESCO2, TRIM56, H2AC18, VSTM1, EFNB3, DAGLB, TGOLN2, PDE1C, CCN2, FSTL1, ID3, TXNIP, POLR2J, SUGCT, CDH4, UBE2T, MIMS1, MGAT3, AIMP2, KRT80, AP1S1, PRRT3, DAW1,
MTARC1, CEP192, H3C1, DARS2, DDHD2, KCNQ3, ZFAND2A, BRI3, MPP4, ENC1, USP14, H2AC11, GSDMD, GPSM3, H2BC5, SMYD3, CAPN2, ASH2L, ZZEF1, PSTPIP2, CHRNB1, CHTF18, COPZ1, RAB20, COX17,
COL4A2, FCRLB, MEPCE, CYP24A1, IFI44, H4C8, CD70, PCOLCE, CLMB, NAMPT, METTL26, SEMA3A, IRF8, CADM4, H2BC6, ZNF672, ASPM, COL13A1, SERPINE1, ATP5MF, TNNC1, SLC30A3, KNSTRN, CEP152, LOC100505715,
SSC4D, MCUB, ADTRP, TACC1, ADGRG1, CBX7, LSM1, IL2RB, MC1R, H2AJ, KLK6, RNF167, PDCD6, TGFBI, LCTL, LEPROTL1, KLF2, CCDC127, CDK14, EXTL3, H2BC21, H3C6, RHOB, ABCB1, H2AC20,
CFAP58, TYMSOS, CTSV, INPP4B, RINT1, ARHGEF16, SRGN, CCNA2, TSPAN13, PIGQ, THOC6, EIF2AK1, LAMA5, RPA3, DMKN, BAIAP2L1, ANXA3, H2BC4, TMEM154, SH3BP5L, TGM2, PI3, HHIP, IER5, CLDN15,
WWC1, ZNF395, H4C12, COPS6, COL5A2, ENOSF1, NEFL, PDLIM1, DCLK1, RAC2, NAA38, ZNHIT1, ARHGAP28, ZDHHC14, SLC25A13, TSC22D4, CDCA7L, DPY30, NABP2, HMGN4, INAVA, PRAG1, CROT, GTPBP6, NCF2,
GFPT2, ABI3, DDX56, H4C14, H4C5, NPPB, SLC27A2, PCSK5, DPYSL3, DENND2A, KCNH3, GNGT2, LGALSL, KISS1, CASTOR3P, ARPC1A, TINF2, CPNE8, LAMA1, IL15, TCEAL2, LRRC58, POP7, RAC1, EPAS1,
ALOX5AP, KRT34, AXIN2, PAN2, TMEM145, KRT75, SARAF, EGR1, CRIM1, SNRPD1, SLCO2A1, HES6, CCDC144NL, PRKCH, FZD3, SEM1, DOCK10, HIBADH, TRIM28, CCDC25, ITGB8, ITPKA, FOXF2, PKIB, FZD4,
ADORA2B, RPA1, CSK, RPAIN, FZD10, C5orf46, LRWD1, H3C4, NAXD, SGSM2, WNT3A, PNP, COL8A1, FLRT2, LOC100996324, ARMC10, COL22A1, KIF13B, F12, FZD1, H2BC11, MYG1, TRRAP, SEMA3C, BLACAT1,
BORCS6, BRF2, DPY19L2, ITGB2, PLD5, S100A6, TMEM238, IFI30, ZNF106, SERPINB1, ASGR1, H4C3, XDH, TOMM22, PDGFC, ADAMTS6, LCP1, EVA1A, SAT2, BLOC1S6, PDIA6, RAB15, PPP1R35, TMEM243, TMBIM6,
RNPEP, H2AC21, IGFBP5, JOSD1, ANXA10, C19orf33, EIF3B, MIOS, CDK6, ANTKMT, TNNT1, MARCO, ARHGDIB, EBI3, TOR3A, STXBP6, INTS9, SCARA3, IL32, SUSD4, ABCA13, PIP4K2C, JAG1, RHBDL3, ANKRD10,
WDR54, MRPL53, THOC1, GNG11, KRT8, NAPG, SERF2, RPL10L, SDHAF3, DCTN6, PSMC2, ALPL, EPHB1, VAMP8, COL4A1, KMT5C, EMILIN2, TRIP6, LYPD1, ADGRL2, NME4, FRMD5, ADAM9, CD68, GATB,
HCFC1R1, MYLK, SLC25A40, SUN1, YBX2, ELP3, MYL10, PUS7, CCDC9B, ADM, ACADVL, ZNF789, CCL26, CLDN1, PLPBP, APOBEC3B

Study: GSE14428
